Set: bretylium tosilate-6674
Species: Homo sapiens
Database: Harmonizome dataset CMAP Signatures of Differentially Expressed Genes for Small Molecules
Set type: small molecule perturbation
Association: gene-small molecule associations by differential expression of gene following small molecule perturbation
Measurement: gene expression by microarray

Increased expression (97):
A4GALT ADAM5 ADCY9 AP1S1 ARID3A ARID5A B3GALT1 BCL3 C8A CACYBP CALB2 CASP10 CD58 CDH6 CFAP70 CNTNAP2 CUBN CWH43 CYP1A1 DAAM2 DDR1-DT DNAJC16 DPF1 EPB41L5 F7
FBXW10B FCGBP FILIP1L FOXRED2 GYPC HOXD3 HROB IGHG1 IL12B ING4 KCNN1 KIR2DL5A KLF13 LRRN3 MAN1A2 MEAK7 MED25 MTA1 N4BP2L1 NCAM2 NEK1 NFKBIB NOVA2 NRCAM NTRK2
ONECUT2 PARP6 PATZ1 PEX5L PFKFB2 PHF7 PHLDB1 PKD2L2 PKP1 POLH POLL POM121L9P PPIL2 PPP2R2B PRKCQ PRPH PTPRU RAB3D RBFOX1 RELB RERE RORC RRAGD SAA3P SARM1
SCAND2P SCN11A SEC24D SLC16A3 SLC6A20 SNX13 SPTBN1 SSX1 SYDE1 TCEAL2 THY1 TIMELESS TOP3B TP63 TRAPPC9 TRD TRIM48 UBXN1 VHL ZNF3 ZXDB ZZEF1

Decreased expression (98):
KIAA1549L, TMSB15A, CNGB3, KLK7, POMT2, H1-3, LHPP, NOD1, TENM1, USP20, FBXL7, FBRS, TRMU, ZNF41, IFIT3, LOC100127972, BRINP2, RAPGEF6, ACADSB, SLC9A8, TBL1XR1, ERAP2, SPACA9, GMPR, CNTLN,
CEP131, YOD1, MGAT4A, XPNPEP3, MEGF8, PACS1, ZNF197, PLA1A, TXK, NPHS2, RPS17P5, ARHGEF28, TRIM21, GFOD1, HERC3, DRC4, MST1, PTPRE, LPAR4, TUBA4B, DLK2, SAYSD1, H2AC18, TTLL1, LIFR,
USP5, SSR3, LY6G6C, HSF2BP, MILR1, SLC5A5, GRAMD4, EDAR, GSTCD, INCENP, PEX26, C14orf93, GEMIN8, C1orf21, ZNF214, IFI44L, SGK2, LOC100286895, PHC1, PSMB9, CCDC198, ZFP30, SHROOM2, CTDP1, TRMT2B,
ATAD5, GNG7, ADAM23, ANKFY1, CCDC88C, SELENOP, INO80D, SUZ12P1, ZNF141, RGL2, GPC3, CPED1, YY2, TMA16, HDAC11, TGFBI, ADAP2, TFAP4, ST3GAL5, HLA-DMB, SLC43A1, TNFRSF13B, VGF
